Organism: Rattus norvegicus
Source: Enrichr library DrugMatrix
Set type: genes differentially expressed in rat or human cells and tissues after a compound
Resource: https://ntp.niehs.nih.gov/drugmatrix/

Up-regulated or higher (264):
Abra, Acadl, Acadm, Acat1, Acox1, Adprhl1, Ak3, Alas1, Aldh6a1, Anxa2, Anxa5, Apoo, Aqp7, Arl8b, Arrdc2, Atf3, Atp5f1a, Atp5mf, Bag1, Bag3, Baiap2, Bri3, C1qb, Capg, Cblb,
Ccl5, Cd36, Cd63, Cdkn1a, Cebpd, Chchd3, Chpt1, Churc1, Ckm, Clic2, Clic5, Coq3, Cox5a, Cox6a2, Cpt1b, Cpt2, Crat, Cryab, Crym, Csrp3, Ctla2a, Ctsd, Cyp2e1, Cyp4b1, D2hgdh,
Dab2ip, Dcn, Dcph1, Ddc, Decr1, Depp1, Dgat2, Dot1l, Dsp, Dusp11, Ehd2, Eif3h, Eif4e, Eif4ebp1, Eif5, Eif5b-ps1, Enc1, Entrep1, Etf1, Etfb, F3, Fabp4, Fam107a, Fam162a, Fgf9,
Fgl2, Fh, Fhl1, Fkbp5, Fmc1, Fmo3, Folr1, Fos, Fundc1, Fyttd1, Gadd45a, Gbe1, Gda, Gfpt2, Glul, Gmpr, Golm1, Got2, Gpc1, Gpcpd1, Gpihbp1, Gstp1, Hadhb, Herpud1, Hipk1,
Hipk2, Hmox1, Hprt1, Hspb7, Hspb8, Hypk, Id1, Ifngr1, Ifrd1, Igfbp3, Itgb1, Ivns1abp, Kars1, Klf15, Klf9, Lamb2, Lamp1, Lamtor2, Ldaf1, Ldhb, Lgals3, Lmcd1, Lmod2, LOC120101643, Lrg1,
Ltap1, Lyve1, Mcl1, Mdh2, Mgp, Mlycd, Mrps15, Mrps35, Mtus1, Mxd4, Mybpc3, Myh9, Myl3, Mypn, Ndfip1, Ndrg1, Ndufa10l1, Ndufb7, Ndufs2, Nme2, Nnt, Nomo1, Nop53, Npm1, Npy,
Nt5e, Obscn, P2rx5, Palm2akap2, Pbld1, Pccb, Pde4dip, Pdk1, Pdk2, Pdk4, Pdp1, Pecam1, Penk, Per1, Pfkm, Pla2g4a, Plaat3, Plat, Plbd1, Plcg1, Pmpca, Pnpla2, Pole4, Polr2f, Ppfibp1,
Ppp1cb, Ppp1r3c, Prdx2, Psma6, Psmc5, Ptgr1, Ptp4a3, Ptpn11, Qki, Rab11b, Rack1, Ramp2, Rapgef5, Resf1, RGD1561181, RGD1563521, RGD1564906, Rgs5, Rheb, Rnase4, Rnf130, Rpl12, Rpl23, Rpl32, Rps10,
Rps11, Rps17, Rps19, Rps3a, Rps6, Rps8, Scn1b, Sdcbp, Sdf4, Selenop, Sema6b, Sertad1, Sesn1, Slc25a20, Slc25a3, Slc35f5, Slc3a2, Slc4a1ap, Slc7a6, Snw1, Sod1, Son, Sorbs1, Xdh, Sparcl1,
Spop, Spry1, Spsb1, Sptbn1, Srsf5, Sult1a1, Tarbp2, Tbca, Tcp11l2, Tfam, Tgm2, Tgoln2, Tmed2, Tmem212, Tmem252, Tmem82, Tnfrsf12a, Tnfsf12, Tnni3, Tnrc6a, Tob2, Tpd52l1, Tpt1, Tsc22d1, Tsc22d3,
Ttc7b, Txnip, Ugp2, Use1, Vegfb, Vps25, Wbp1l, Wbp2, Wdr45, Xirp1, Ybx1, Zc3h15-ps3, Zfp36l2, Zfx

Down-regulated or lower (336):
Acaa2, Acadvl, Acta1, Acta2, Adamtsl4, Adora3, Akr1a1, Akr1b1, Akt1, Alas2, Alpk3, Amhr2, Ankmy2, Ankrd10, Ankrd9, Aoc3, Apln, Araf, Arhgap21, Arid2, Atp1b1, Atp2b1, Atp5f1c, Atp5f1d, Atp5mc1,
Atp5mc2, Atp5mc3, Atp5po, Banf1, Bckdhb, Bckdk, Bmal1, Bsg, Btbd1, C18h18orf32, C1qbp, Ca14, Ca3, Calm2, Calm3, Casq1, Cav1, Cavin2, Cavin3, Cbx6, Ccdc141, Ccdc80, Ccnd2, Ccng1, Cd74,
Cdipt, Cep85, Cfl1, Chst10, Cisd3, Cited4, Clpx, Clu, Coa5, Col14a1, Col1a1, Col2a1, Col4a5, Col5a1, Commd8, Coq5, Cox10, Cox14, Cox7a2l, Cox7b, Csde1, Ctnnal1, Cx3cl1, Cxcl12, Cxxc5,
Cycs, Dcxr, Ddi2, Ddit4l, Dennd2b, Dennd5a, Dhrs1, Dhrs11, Dlat, Dlc1, Dnaaf9, Dnajc15, Dnpep, Doc2g, Dstn, Dus1l, Dusp7, Dynll1, Dyrk2, Egln3, Ehd4, Eif2s1, Eln, Emc6, Emcn,
Faap24, Fads3, Fam53a, Fbh1, Fblim1, Fbxw5, Fech, Fhl2, Flna, G0s2, Gask1b, Gja1, Glod5, Gnb1, Grn, Guk1, Gypc, Hacd1, Hcfc1r1, Hhatl, Hk1, Hmga2, Hmgn3, Hopx, Hrg,
Hspa5, Hspb6, Hspe1, Ibsp, Igfbp5, Immt, Inha, Inhbe, Iqsec2, Irf7, Irf9, Irx4, Itga7, Itgb1bp2, Itm2c, Ivd, Jup, Kcnt1, Kgd4, Pnp, Lage3, Lamb1, Ldha, Ldhal1, Lgals1,
Lgals3bp, Lix1l, LOC100125365, LOC100910973, LOC690109, Loxl1, Ltbp4, Lynx1, Lzts2, Map4k3, Marcks, Mavs, Mbd3, Mcrip2, Mef2a, Mfap5, Mgat3, Micos10, Miga2, Mims1, Mknk1, Mlip, Mmp15, Mpc1, Mrfap1,
Mrpl15, Mrpl16, Mrpl28, Mrpl41, Mrpl53, Mrps16, Msantd4, Msrb1, Mtch2, Mtss1, Mvk, Myadm, Ndufaf8, Ndufb10, Ndufb11, Ndufb5, Ndufb8, Nedd8, Nek7, Neurl2, Nexn, Ngdn, Nid2, Nlgn2, Nptxr,
Nrep, Nudt4, Obscn, Ola1, Os9, Ostf1, Pacsin2, Papss1, Pcmtd2, Pcolce, Pcsk6, Pde6d, Pgam1, Pgk1, Phpt1, Phyhip, Pitpnb, Pkdcc, Pkig, Pklr, Pla2g5, Plpp3, Plxnd1, Pmm2, Pmp22,
Pmvk, Pnrc1, Poglut3, Popdc2, Postn, Ppa1, Ppif, Ppp1r14c, Ppp1r18, Prc1, Prph, Psmb3, Psme1, Ptcd3, Ptgis, Pts, Puf60, Pyroxd2, Rab11fip5, Rab3a, Rere, Retsat, Rev3l, Rhoc, Rhot1,
Rmnd5a, Rnf114, Rnpep, Rpl10, Rpl6, Rps20, Rrad, Rsad2, RT1-Da, Rtl8a, S100a16, Sar1b, Scn7a, Sdhb, Sdhd, Selenow, Sema6a, Septin4, Sert1, Sh3bgr, Shb, Slc25a4, Slc38a2, Slc4a3, Sln,
Slpi, Smad5, Smim7, Snrnp27, Sparc, Spink8, Src, St3gal6, Stat3, Sub1, Suclg1, Swi5, Tacr1, Tagln2, Taldo1, Tfrc, Tigar, Timm17a, Timm21, Tjp1, Tle5, Tm9sf2, Tmcc2, Tmem134, Tmem147,
Tmem14c, Tmem256, Tmem38a, Tmem41a, Tmem50b, Tomm22, Tpcn1, Tpm2, Tppp3, Tprg1l, Trak1, Trap1, Trim35, Triobp, Tsc22d4, Tsen34, Tspan3, Tuba1b, Tubb4b, Tubb5, Ubqln1, Ucp1, Ufsp2, Uqcrc2, Uqcrh,
Urod, Vdac2, Vim, Wdr1, Wdr83os, Wls, Xpo7, Ybx3, Ywhah, Zeb1, Zfp36l1

Set: Prochlorperazine-85 mg/kg in CMC-Rat-Heart-3d
